Organism: Homo sapiens
Source: Harmonizome dataset Tahoe Therapeutics Tahoe 100M Perturbation Atlas
Set type: drug perturbation
Association: gene-drug perturbation associations by differential expression of gene following drug perturbation
Measurement: gene expression by RNA-seq

Increased expression (100):
- FN1 (fibronectin 1)
- HMGA2 (high mobility group AT-hook 2)
- NRG1 (neuregulin 1)
- GLIS3 (GLIS family zinc finger 3)
- EXT1 (exostosin glycosyltransferase 1)
- PTGS2 (prostaglandin-endoperoxide synthase 2)
- GBE1 (1,4-alpha-glucan branching enzyme 1)
- ITGA1 (integrin subunit alpha 1)
- FNDC3B (fibronectin type III domain containing 3B)
- MBD5 (methyl-CpG binding domain protein 5)
- ASPH (aspartate beta-hydroxylase)
- EFNA5 (ephrin A5)
- HIPK2 (homeodomain interacting protein kinase 2)
- TAS2R14 (taste 2 receptor member 14)
- GPC6 (glypican 6)
- STC2 (stanniocalcin 2)
- PRELID2 (PRELI domain containing 2)
- RUNX2 (RUNX family transcription factor 2)
- CENPF (centromere protein F)
- ETV6 (ETS variant transcription factor 6)
- RAI14 (retinoic acid induced 14)
- NRP1 (neuropilin 1)
- DCBLD2 (discoidin, CUB and LCCL domain containing 2)
- P4HB (prolyl 4-hydroxylase subunit beta)
- VCL (vinculin)
- ITGA2 (integrin subunit alpha 2)
- SEC31A (SEC31 homolog A, COPII component)
- TRIO (trio Rho guanine nucleotide exchange factor)
- TBC1D8 (TBC1 domain family member 8)
- KCNMA1 (potassium calcium-activated channel subfamily M alpha 1)
- MYH9 (myosin heavy chain 9)
- SMOX (spermine oxidase)
- TTC28 (tetratricopeptide repeat domain 28)
- CDH11 (cadherin 11)
- NHS (NHS actin remodeling regulator)
- ZBTB20 (zinc finger and BTB domain containing 20)
- AHR (aryl hydrocarbon receptor)
- MAML2 (mastermind like transcriptional coactivator 2)
- SQSTM1 (sequestosome 1)
- SYT1 (synaptotagmin 1)
- VEGFC (vascular endothelial growth factor C)
- AGAP1 (ArfGAP with GTPase domain, ankyrin repeat and PH domain 1)
- TBC1D22A (TBC1 domain family member 22A)
- RAD51B (RAD51 paralog B)
- SHB (SH2 domain containing adaptor protein B)
- OSMR (oncostatin M receptor)
- MAP1B (microtubule associated protein 1B)
- DST (dystonin)
- TXNIP (thioredoxin interacting protein)
- SLC6A6 (solute carrier family 6 member 6)
- MKI67 (marker of proliferation Ki-67)
- DOCK5 (dedicator of cytokinesis 5)
- NAV1 (neuron navigator 1)
- TNS3 (tensin 3)
- NRIP1 (nuclear receptor interacting protein 1)
- GRB10 (growth factor receptor bound protein 10)
- PHLDA1 (pleckstrin homology like domain family A member 1)
- PRKCA (protein kinase C alpha)
- TNNC1 (troponin C1, slow skeletal and cardiac type)
- ATP2B1 (ATPase plasma membrane Ca2+ transporting 1)
- PLCB1 (phospholipase C beta 1)
- MAPKAPK2 (MAPK activated protein kinase 2)
- VEGFA (vascular endothelial growth factor A)
- SMAD3 (SMAD family member 3)
- TPR (translocated promoter region, nuclear basket protein)
- KCNQ5 (potassium voltage-gated channel subfamily Q member 5)
- YWHAZ (tyrosine 3-monooxygenase/tryptophan 5-monooxygenase activation protein zeta)
- ATXN1 (ataxin 1)
- TMEM165 (transmembrane protein 165)
- LIMCH1 (LIM and calponin homology domains 1)
- ABCA1 (ATP binding cassette subfamily A member 1)
- RERE (arginine-glutamic acid dipeptide repeats)
- AFDN (afadin, adherens junction formation factor)
- APLP2 (amyloid beta precursor like protein 2)
- PDE4D (phosphodiesterase 4D)
- BNIP3 (BCL2 interacting protein 3)
- KDM4C (lysine demethylase 4C)
- NPAS2 (neuronal PAS domain protein 2)
- RNF213 (ring finger protein 213)
- ZC3H12C (zinc finger CCCH-type containing 12C)
- ITGB5 (integrin subunit beta 5)
- BIRC6 (baculoviral IAP repeat containing 6)
- LOXL2 (lysyl oxidase like 2)
- RASAL2 (RAS protein activator like 2)
- PTPRD (protein tyrosine phosphatase receptor type D)
- FTH1 (ferritin heavy chain 1)
- SLC35F3 (solute carrier family 35 member F3)
- USP34 (ubiquitin specific peptidase 34)
- PLIN2 (perilipin 2)
- CALU (calumenin)
- ZC3HAV1 (zinc finger CCCH-type containing, antiviral 1)
- TSC22D1 (TSC22 domain family member 1)
- BICC1 (BicC family RNA binding protein 1)
- SRRM2 (serine/arginine repetitive matrix 2)
- BLZF1 (basic leucine zipper nuclear factor 1)
- CDC42BPA (CDC42 binding protein kinase alpha)
- PCBP3 (poly(rC) binding protein 3)
- LRMDA (leucine rich melanocyte differentiation associated)
- ZMIZ1 (zinc finger MIZ-type containing 1)
- FNIP1 (folliculin interacting protein 1)

Decreased expression (100):
- HSPA5 (heat shock protein family A (Hsp70) member 5)
- MT2A (metallothionein 2A)
- PTMA (prothymosin alpha)
- GAPDH (glyceraldehyde-3-phosphate dehydrogenase)
- HSP90B1 (heat shock protein 90 beta family member 1)
- TMSB10 (thymosin beta 10)
- RPS27A (ribosomal protein S27a)
- ERO1A (endoplasmic reticulum oxidoreductase 1 alpha)
- FTL (ferritin light chain)
- UBC (ubiquitin C)
- NPM1 (nucleophosmin 1)
- RBPJ (recombination signal binding protein for immunoglobulin kappa J region)
- CXCL8 (C-X-C motif chemokine ligand 8)
- VIM (vimentin)
- IER3 (immediate early response 3)
- NAMPT (nicotinamide phosphoribosyltransferase)
- RPL23 (ribosomal protein L23)
- NAP1L1 (nucleosome assembly protein 1 like 1)
- RPS19 (ribosomal protein S19)
- CANX (calnexin)
- CALR (calreticulin)
- RPL12 (ribosomal protein L12)
- RPL35A (ribosomal protein L35a)
- RPS6 (ribosomal protein S6)
- TPT1 (tumor protein, translationally-controlled 1)
- HSP90AB1 (heat shock protein 90 alpha family class B member 1)
- SLC2A3 (solute carrier family 2 member 3)
- RPS12 (ribosomal protein S12)
- RPL26 (ribosomal protein L26)
- RPS3 (ribosomal protein S3)
- RACK1 (receptor for activated C kinase 1)
- RPL31 (ribosomal protein L31)
- S100A6 (S100 calcium binding protein A6)
- RPL9 (ribosomal protein L9)
- RPL37A (ribosomal protein L37a)
- RPS24 (ribosomal protein S24)
- B2M (beta-2-microglobulin)
- RPLP1 (ribosomal protein lateral stalk subunit P1)
- RPS23 (ribosomal protein S23)
- RHEB (Ras homolog, mTORC1 binding)
- RPS29 (ribosomal protein S29)
- RPS8 (ribosomal protein S8)
- HNRNPH1 (heterogeneous nuclear ribonucleoprotein H1)
- HNRNPU (heterogeneous nuclear ribonucleoprotein U)
- NDRG1 (N-myc downstream regulated 1)
- S100A10 (S100 calcium binding protein A10)
- RYBP (RING1 and YY1 binding protein)
- ELL2 (elongation factor for RNA polymerase II 2)
- WDR45B (WD repeat domain 45B)
- RPS21 (ribosomal protein S21)
- HIF1A (hypoxia inducible factor 1 subunit alpha)
- RPL34 (ribosomal protein L34)
- RPS27 (ribosomal protein S27)
- RPL19 (ribosomal protein L19)
- RPS25 (ribosomal protein S25)
- PSMD14 (proteasome 26S subunit, non-ATPase 14)
- NOP58 (NOP58 ribonucleoprotein)
- RPL36 (ribosomal protein L36)
- OGA (O-GlcNAcase)
- FXR1 (FMR1 autosomal homolog 1)
- EIF1 (eukaryotic translation initiation factor 1)
- MAP3K2 (mitogen-activated protein kinase kinase kinase 2)
- PKM (pyruvate kinase M1/2)
- RPL38 (ribosomal protein L38)
- GPRC5A (G protein-coupled receptor class C group 5 member A)
- PDIA6 (protein disulfide isomerase family A member 6)
- SLC25A36 (solute carrier family 25 member 36)
- WSB1 (WD repeat and SOCS box containing 1)
- RPLP2 (ribosomal protein lateral stalk subunit P2)
- IFI6 (interferon alpha inducible protein 6)
- PPP2R2A (protein phosphatase 2 regulatory subunit Balpha)
- MARCHF6 (membrane associated ring-CH-type finger 6)
- WTAP (WT1 associated protein)
- NUCKS1 (nuclear casein kinase and cyclin dependent kinase substrate 1)
- RPS11 (ribosomal protein S11)
- RPL7 (ribosomal protein L7)
- RNF145 (ring finger protein 145)
- MT1X (metallothionein 1X)
- FAM13A (family with sequence similarity 13 member A)
- HILPDA (hypoxia inducible lipid droplet associated)
- PLEKHB2 (pleckstrin homology domain containing B2)
- RPS5 (ribosomal protein S5)
- TAF1D (TATA-box binding protein associated factor, RNA polymerase I subunit D)
- MATR3 (matrin 3)
- PNISR (PNN interacting serine and arginine rich protein)
- SEPTIN7 (septin 7)
- UGCG (UDP-glucose ceramide glucosyltransferase)
- KDM3A (lysine demethylase 3A)
- PRRC2C (proline rich coiled-coil 2C)
- RPL28 (ribosomal protein L28)
- PABPC1 (poly(A) binding protein cytoplasmic 1)
- S100A9 (S100 calcium binding protein A9)
- SMG7 (SMG7 nonsense mediated mRNA decay factor)
- MAP4K5 (mitogen-activated protein kinase kinase kinase kinase 5)
- HLA-B (major histocompatibility complex, class I, B)
- PDIA4 (protein disulfide isomerase family A member 4)
- RPS20 (ribosomal protein S20)
- YWHAB (tyrosine 3-monooxygenase/tryptophan 5-monooxygenase activation protein beta)
- RPL32 (ribosomal protein L32)
- NUP58 (nucleoporin 58)

Gene list: Dimethyl fumarate_SW 900
Dimethyl fumarate perturbation in SW 900 cell line (Tahoe Therapeutics)
